Gene set: CHUK
Species: Homo sapiens
Database: Harmonizome dataset CM4AI KOLF21J CRISPRi Gene Perturbation Atlas
Description: conserved helix-loop-helix ubiquitous kinase. This gene encodes a member of the serine/threonine protein kinase family. The encoded protein, a component of a cytokine-activated protein complex that is an inhibitor of the essential transcription factor NF-kappa-B complex, phosphorylates sites that trigger the degradation of the inhibitor via the ubiquination pathway, thereby activating the transcription factor. [provided by RefSeq, Jul 2008] (NCBI Entrez Gene Database, 1147)
Set type: gene perturbation
Association: gene-gene perturbation associations by differential expression of gene A following perturbation of gene B
Measurement: gene expression by RNA-seq

Increased expression (217):
MC4R, IRX4, CDH17, PRDM7, STARD6, KLK6, GLIPR1L2, CCDC38, PITX2, RORC, HKDC1, PCDHB6, CD28, FMO2, TMIGD1, PFKFB1, CNDP1, TFAP2A, TWIST1, GRIA2, TAS2R1, SLC15A4, KCNJ1, SPAG8, PKP1,
PCDHB8, CYP4A22, DNASE1L3, MAGEB2, PRELP, DUXB, LIPN, C11orf87, THRSP, NOTUM, B3GALT2, TAS2R10, CPLX4, C2orf78, SPACA5, TAS2R13, RFX6, SPINK13, EVPL, GNRH2, IL18R1, ANKK1, SMIM5, LCN12, GAD2,
SIGLECL1, OR52H1, ENAM, C10orf53, ABCA8, CLEC6A, PXDC1, GDF6, FGFBP2, S100G, TCF23, H1-6, ALPG, CIMIP2B, EPCIP, H2AC19, PEAK3, ACP4, MEIOSIN, DIPK2B, GK3, TBX3, SLC9A4, MEP1B, MS4A6E,
CCDC116, TMPRSS11F, TMPRSS11B, MYO7B, FGF21, DNAJC5B, TBX21, LOC390937, TLR4, TLR7, MSX1, ANXA10, TRIM60, CLDN2, OR2A5, OR2A1, DRC11L, WFDC6, NPPA, EPGN, CYP24A1, SMIM22, CHRNA2, TG, NPBWR1,
NUTM2A, SCN3A, CALML6, HTR1B, RHAG, IL10RA, ENDOU, DMRTB1, TRIM50, KCTD21, CXCR6, EBLN1, CST4, RGSL1, PCDHGA3, MUC17, CHI3L2, PPP1R14C, AKR1B15, TMEM132D, FNDC8, PRTN3, SLX1B, CNGB1, LANCL3,
RBP4, GALNT5, SLC17A1, CACNG3, ICAM4, CD3E, CD226, AREG, ZNF831, GOLGA8K, MMRN1, MS4A12, EPHB3, IGLL1, HIGD2B, TSPAN19, MMP12, FAIM2, ADAM18, GOLGA8R, DDX53, SGCG, GOLGA8N, BMP8B, NRSN1,
MYL3, TMEM151B, FABP5, ZBTB7B, ZNF670, SYNPO, TF, TMEM213, SOX15, FDX2, AK9, GPN2, NT5DC2, BEST4, COA6, ARMC1, MVP, SLC9A5, ERG28, MFN1, TMEM238, PCMT1, CKB, SOCS7, BEX4,
LDHB, RAD23B, GTF2A2, TRIM17, PGBD4, PLSCR2, ARRDC2, PCDHA1, LGI1, OR7D2, KCNJ9, APLN, LCT, ADARB1, BEX1, PRODH, DRAM1, KCNQ3, H3-3B, SHPK, LNX2, CTU2, OPLAH, CCDC87, FAM9B,
BNIP3, ATP5F1E, MORC3, ECD, PGAM5, RPL36, BMP2K, DIRAS1, HOOK3, ZFP36L2, COX7B, STAT6, ZNF785, BBC3, GALNTL6, C1orf94, ATP5MF

Decreased expression (104):
RAB3IL1, MEIKIN, PRRT1, ULBP3, MAFA, SHOX, LCP2, SERPINA10, TRIP4, HTR4, PSORS1C1, BPIFC, TNFSF10, PPP1R3A, CX3CR1, CAPS, NRGN, HIGD1C, ETV2, KCNK9, RNF17, LYG2, VEGFD, WNT16, FGF7,
GZMM, CIMAP2, CD48, ARFRP1, PCDHA3, PIGZ, OVGP1, SDR42E2, PLAC8, INTU, JARID2, AP3D1, ALKBH5, TBK1, FRMPD4, OSBPL7, MIS18A, CD164L2, AHRR, BGN, MAP3K4-AS1, LSMEM1, AKR1C1, PSTPIP1, NTN4,
EBF1, PDGFC, GATD1, ENO4, RNF121, SUPT16H, DUSP28, ZNG1A, TNIP2, CCDC97, FAAP100, RPUSD4, ANKRD31, DYRK1A, NCAPD2, ITGA6, NPC2, UBE2H, GPR171, CHUK, CRIPT, GLYCTK, SF3B3, TNFSF13, NPIPA6,
NTNG2, SEMA4F, CRIP1, MEIOB, RGS7, WDR62, CPLANE2, ADAM12, MOG, TMEM184A, STRN, SGCB, DNAJB5, EIF1AD, KIAA0408, TAP2, TMEM259, GID4, HNRNPM, EED, FBXL2, NFIC, SATB1, CACYBP, SMCR8,
USP45, NOXO1, ASAP2, FRAS1
